Organism: Homo sapiens
Source: Enrichr library LINCS L1000 Chem Pert
Set type: genes differentially expressed after treatment with a drug or compound
Resource: https://clue.io/

Up-regulated or higher (62):
- ASAP2 (ArfGAP with SH3 domain, ankyrin repeat and PH domain 2)
- STK10 (serine/threonine kinase 10)
- CCKBR (cholecystokinin B receptor)
- DNAH6 (dynein axonemal heavy chain 6)
- IGF1R (insulin like growth factor 1 receptor)
- GTF2H3 (general transcription factor IIH subunit 3)
- CD33 (CD33 molecule)
- KRT84 (keratin 84)
- SKIC2 (SKI2 subunit of superkiller complex)
- AASS (aminoadipate-semialdehyde synthase)
- GPER1 (G protein-coupled estrogen receptor 1)
- CALU (calumenin)
- PKP3 (plakophilin 3)
- KPNA6 (karyopherin subunit alpha 6)
- DDR2 (discoidin domain receptor tyrosine kinase 2)
- FAM168A (family with sequence similarity 168 member A)
- SPAG7 (sperm associated antigen 7)
- ANKMY1 (ankyrin repeat and MYND domain containing 1)
- IFT74 (intraflagellar transport 74)
- ADAM17 (ADAM metallopeptidase domain 17)
- MPC2 (mitochondrial pyruvate carrier 2)
- APOF (apolipoprotein F)
- PRCP (prolylcarboxypeptidase)
- ERG (ETS transcription factor ERG)
- PTK2B (protein tyrosine kinase 2 beta)
- ZNF365 (zinc finger protein 365)
- HAVCR1 (hepatitis A virus cellular receptor 1)
- CD47 (CD47 molecule)
- COMMD4 (COMM domain containing 4)
- KPNB1 (karyopherin subunit beta 1)
- NPHP4 (nephrocystin 4)
- ABCF2 (ATP binding cassette subfamily F member 2)
- LRPAP1 (LDL receptor related protein associated protein 1)
- CYBB (cytochrome b-245 beta chain)
- ADAM11 (ADAM metallopeptidase domain 11)
- COMT (catechol-O-methyltransferase)
- ANAPC5 (anaphase promoting complex subunit 5)
- DARS1 (aspartyl-tRNA synthetase 1)
- COPZ1 (coat protein complex I subunit zeta 1)
- PSMB5 (proteasome 20S subunit beta 5)
- CSNK1A1 (casein kinase 1 alpha 1)
- HK1 (hexokinase 1)
- CLEC4A (C-type lectin domain family 4 member A)
- SMNDC1 (survival motor neuron domain containing 1)
- PRP4K (pre-mRNA processing factor kinase PRP4K)
- CTTN (cortactin)
- H2BC8 (H2B clustered histone 8)
- C11orf71 (chromosome 11 open reading frame 71)
- IL17RC (interleukin 17 receptor C)
- CD209 (CD209 molecule)
- ACTG1 (actin gamma 1)
- LLPH (LLP homolog, long-term synaptic facilitation factor)
- DENR (density regulated re-initiation and release factor)
- CAPN10 (calpain 10)
- ARFGEF1 (ARF guanine nucleotide exchange factor 1)
- HCCS (holocytochrome c synthase)
- TSKU (tsukushi, small leucine rich proteoglycan)
- PAGR1 (PAXIP1 associated glutamate rich protein 1)
- URI1 (URI1 prefoldin like chaperone)
- KIAA0753 (KIAA0753)
- COQ8A (coenzyme Q8A)
- MISP (mitotic spindle positioning)

Down-regulated or lower (96):
ATF7IP BABAM2 ARHGAP28 FZD8 FBXO9 CD6 ATP1B2 CHI3L1 EIF2B2 DEPDC5 BSPRY FKBP8 CD86 PRKCI CFLAR CCND3 LHFPL6 CDK13 EED MAGI1 AHNAK RETREG2 GGTLC2 AIMP2 IGFBP2
ADRA1A GOLGA2 AQP1 CNIH1 CYLC1 HLA-DMA RPN1 LINC01565 CCDC85C KLHL21 GAS7 RTN2 BATF SIKE1 LPGAT1 CHMP6 IGHM ABHD2 ABCA1 GAPDH DYNLL1 CSGALNACT2 EXT2 GIPR DPP6
SESN1 B4GALT7 COPS8 CBFA2T2 LST1 GFI1B CHD3 HFE APPBP2 CA12 HOXA11 GYG2 SSBP2 NAXD NREP HS3ST1 BNC2 DNAL4 ACKR4 MELK SLC22A1 EVA1B ADRB1 DDX6 BTC
PROM1 ELK4 ZNF586 IGF2R PHGDH FMO2 DSG2 HLA-B LIPA DNAI2 DRAM1 HSPH1 SZRD1 ACTL8 AJAP1 CCNF DSP ADSS2 CORIN HADHA GRIA3

Gene set: CPC006 HA1E 6H-azd8055-10.0
